# LJP006 HME1 3H-celastrol-10

Organism: Homo sapiens
Source: Enrichr library LINCS L1000 Chem Pert
Set type: genes differentially expressed after treatment with a drug or compound
Resource: https://clue.io/

Up-regulated or higher (48):
- ADA (adenosine deaminase)
- AGR2 (anterior gradient 2, protein disulphide isomerase family member)
- AOC1 (amine oxidase copper containing 1)
- ASAH1 (N-acylsphingosine amidohydrolase 1)
- ATRX (ATRX chromatin remodeler)
- CES1 (carboxylesterase 1)
- CFB (complement factor B)
- CP (ceruloplasmin)
- CYP1B1 (cytochrome P450 family 1 subfamily B member 1)
- DACH1 (dachshund family transcription factor 1)
- EFNB2 (ephrin B2)
- ELN (elastin)
- FGFR3 (fibroblast growth factor receptor 3)
- FKBP11 (FKBP prolyl isomerase 11)
- FRZB (frizzled related protein)
- GABRP (gamma-aminobutyric acid type A receptor subunit pi)
- GDF15 (growth differentiation factor 15)
- GUCY1A1 (guanylate cyclase 1 soluble subunit alpha 1)
- HLA-DQA1 (major histocompatibility complex, class II, DQ alpha 1)
- IGKV1-5 (immunoglobulin kappa variable 1-5)
- JCHAIN (joining chain of multimeric IgA and IgM)
- KANK1 (KN motif and ankyrin repeat domains 1)
- MAGEA3 (MAGE family member A3)
- MAP1B (microtubule associated protein 1B)
- MCOLN1 (mucolipin TRP cation channel 1)
- MFAP4 (microfibril associated protein 4)
- MINDY1 (MINDY lysine 48 deubiquitinase 1)
- NPTX2 (neuronal pentraxin 2)
- OBSL1 (obscurin like cytoskeletal adaptor 1)
- OLFM4 (olfactomedin 4)
- PDE1A (phosphodiesterase 1A)
- PLBD1 (phospholipase B domain containing 1)
- PLCB4 (phospholipase C beta 4)
- PLXND1 (plexin D1)
- PRAME (PRAME nuclear receptor transcriptional regulator)
- PROM1 (prominin 1)
- PTGDS (prostaglandin D2 synthase)
- PTP4A3 (protein tyrosine phosphatase 4A3)
- PYCR1 (pyrroline-5-carboxylate reductase 1)
- QPCT (glutaminyl-peptide cyclotransferase)
- QPRT (quinolinate phosphoribosyltransferase)
- SKIC2 (SKI2 subunit of superkiller complex)
- SORBS3 (sorbin and SH3 domain containing 3)
- SRRM2 (serine/arginine repetitive matrix 2)
- TPSAB1 (tryptase alpha/beta 1)
- TPSB2 (tryptase beta 2)
- USP7 (ubiquitin specific peptidase 7)
- ZSCAN18 (zinc finger and SCAN domain containing 18)

Down-regulated or lower (151):
SPTLC1, RCAN1, KCTD12, VAMP3, MBNL1, FCGBP, EAPP, RAD21, CCDC6, RAB5A, CD164, EXOC5, CLDND1, ELL2, SYPL1, TCF7L2, GBE1, EIF5, PAFAH1B1, ANXA3, ETS1, ERLIN1, SCARB2, FAM3C, CAB39,
TWF1, CCN1, GRAMD2B, FKBP5, MARCKS, SLC39A6, SPTBN1, GALNT3, SPTSSA, MMP12, WEE1, PRKAR1A, PLAU, KLF6, NRIP1, MKNK2, TMOD3, CD44, CSNK1A1, ARPP19, GATM, SRP72, ATP13A3, SGPP1, GNA13,
EZR, RELB, DNAJB9, PAPOLA, CDV3, TMX1, ASPH, MCL1, LMAN1, GDI2, TTC3, SEC23A, TNFRSF21, UBXN4, COPA, CD46, SNAP23, TAB2, FKBP1A, CA2, CD55, ARF4, NET1, STX3, ERO1A,
CCNG2, UBA6, SCYL2, CPD, BZW1, TMED2, HSPA4, SCD, TIMP3, PDP1, RAB14, WDR1, CDK6, CD24, CANX, RBMS1, RAC2, IL6ST, ITGA6, G3BP2, CNN3, SMAD4, HSPD1, CBFB, ABLIM1,
SLC5A3, FZD7, SLC31A2, YWHAE, NMD3, MOB1A, YME1L1, TGFBR2, TACSTD2, HSP90B1, WAC, DAZAP2, TFDP1, PTPN11, KPNA4, ICAM1, SLC43A3, PICALM, CXCL8, DENND1B, PTBP3, DHRS2, MAPK6, TNFRSF10B, TFRC,
NFKBIA, PRNP, ELAVL1, PTP4A1, MARCHF7, SERBP1, NRP1, PJA2, CALU, MPO, YWHAZ, PXDN, HSPH1, CLIC4, PBX3, DHX9, F2RL1, CHIC2, TRAM1, HACD3, HIPK3, MAPK14, IL1R2, DDX3X, ADAM10,
EIF4G1
